Gene list: LJP008 PC3 24H-UNC0638-10
Species: Homo sapiens
Database: Enrichr library LINCS L1000 Chem Pert
Set type: genes differentially expressed after treatment with a drug or compound
Resource: https://clue.io/

Up-regulated or higher (63):
- ABHD4 (abhydrolase domain containing 4, N-acyl phospholipase B)
- ADAM10 (ADAM metallopeptidase domain 10)
- ADH1B (alcohol dehydrogenase 1B (class I), beta polypeptide)
- AHR (aryl hydrocarbon receptor)
- ATP2B1 (ATPase plasma membrane Ca2+ transporting 1)
- BZW2 (basic leucine zipper and W2 domains 2)
- CA1 (carbonic anhydrase 1)
- CD177 (CD177 molecule)
- CITED2 (Cbp/p300 interacting transactivator with ED-rich tail 2)
- CLCA4 (chloride channel accessory 4)
- CLU (clusterin)
- CMAHP (cytidine monophospho-N-acetylneuraminic acid hydroxylase, pseudogene)
- COCH (cochlin)
- CXCL13 (C-X-C motif chemokine ligand 13)
- DHCR24 (24-dehydrocholesterol reductase)
- DHCR7 (7-dehydrocholesterol reductase)
- EBP (EBP cholestenol delta-isomerase)
- EMX2 (empty spiracles homeobox 2)
- EPB41L3 (erythrocyte membrane protein band 4.1 like 3)
- FOLR1 (folate receptor alpha)
- GALC (galactosylceramidase)
- GRN (granulin precursor)
- GUCY1B1 (guanylate cyclase 1 soluble subunit beta 1)
- HMGCS1 (3-hydroxy-3-methylglutaryl-CoA synthase 1)
- HSD17B11 (hydroxysteroid 17-beta dehydrogenase 11)
- IFI6 (interferon alpha inducible protein 6)
- IFIT1 (interferon induced protein with tetratricopeptide repeats 1)
- IGHD (immunoglobulin heavy constant delta)
- IGHM (immunoglobulin heavy constant mu)
- IGKV1-5 (immunoglobulin kappa variable 1-5)
- IGKV3-20 (immunoglobulin kappa variable 3-20)
- IGKV4-1 (immunoglobulin kappa variable 4-1)
- IGL (immunoglobulin lambda locus)
- IGLJ3 (immunoglobulin lambda joining 3)
- IL13RA2 (interleukin 13 receptor subunit alpha 2)
- INSIG1 (insulin induced gene 1)
- IVNS1ABP (influenza virus NS1A binding protein)
- JAG1 (jagged canonical Notch ligand 1)
- JUND (JunD proto-oncogene, AP-1 transcription factor subunit)
- LCP1 (lymphocyte cytosolic protein 1)
- LXN (latexin)
- LYPD1 (LY6/PLAUR domain containing 1)
- MAFF (MAF bZIP transcription factor F)
- MCAM (melanoma cell adhesion molecule)
- MCOLN1 (mucolipin TRP cation channel 1)
- MSMO1 (methylsterol monooxygenase 1)
- NSDHL (NAD(P) dependent 3-beta-hydroxysteroid dehydrogenase NSDHL)
- P4HTM (prolyl 4-hydroxylase, transmembrane)
- PCSK1N (proprotein convertase subtilisin/kexin type 1 inhibitor)
- PDZK1IP1 (PDZK1 interacting protein 1)
- PROM1 (prominin 1)
- RAB11FIP2 (RAB11 family interacting protein 2)
- RHOQ (ras homolog family member Q)
- RPS11 (ribosomal protein S11)
- S100A4 (S100 calcium binding protein A4)
- SC5D (sterol-C5-desaturase)
- SCGB1A1 (secretoglobin family 1A member 1)
- SFN (stratifin)
- THBS1 (thrombospondin 1)
- TRAK2 (trafficking kinesin protein 2)
- TSPAN13 (tetraspanin 13)
- TUBA1A (tubulin alpha 1a)
- UCHL1 (ubiquitin C-terminal hydrolase L1)

Down-regulated or lower (22):
- LMO4 (LIM domain only 4)
- MELK (maternal embryonic leucine zipper kinase)
- PDGFRA (platelet derived growth factor receptor alpha)
- STAP1 (signal transducing adaptor family member 1)
- ZBTB35 (zinc finger and BTB domain containing 35)
- CRKL (CRK like proto-oncogene, adaptor protein)
- ZNF589 (zinc finger protein 589)
- HOXC6 (homeobox C6)
- AGPAT5 (1-acylglycerol-3-phosphate O-acyltransferase 5)
- TACSTD2 (tumor associated calcium signal transducer 2)
- SMARCC1 (SWI/SNF related BAF chromatin remodeling complex subunit C1)
- DDX21 (DExD-box helicase 21)
- GRB14 (growth factor receptor bound protein 14)
- TCF4 (transcription factor 4)
- LUM (lumican)
- MEF2C (myocyte enhancer factor 2C)
- PTGDS (prostaglandin D2 synthase)
- ZBTB18 (zinc finger and BTB domain containing 18)
- MMP2 (matrix metallopeptidase 2)
- AUTS2 (activator of transcription and developmental regulator AUTS2)
- PIK3C2B (phosphatidylinositol-4-phosphate 3-kinase catalytic subunit type 2 beta)
- COL3A1 (collagen type III alpha 1 chain)
